Organism: Homo sapiens
Source: Enrichr library RNAseq Automatic GEO Signatures Human
Set type: genes differentially expressed between conditions of a GEO RNA-seq study

Up-regulated or higher (250):
PPP1R15A PTGFR LGALSL HES1 WFIKKN1 NFKBIZ PARP16 PDPN PLTP HOMEZ SSR4 GSDMB FXYD1 CCR1 BST2 BLVRA PROM2 N4BP2L1 ITPKB MARK4 RASD1 TNFRSF14 ITM2C RTN4RL2 RNASE4
USP2 ZNF853 SOCS3 DNAJC4 RGS2 ATP6V1B1 C1orf54 FTH1 STK17B FYCO1 FBXO44 UBXN1 C1QTNF6 RP11-206L10.2 PI4KAP2 RBM44 NOA1 IGBP1 EBF4 FAHD2CP STAB1 MTRNR2L11 PELI3 DHX58 RGL2
SFRP2 DUSP8 MAF TOX2 MTATP6P1 SLC25A28 TMEM132A RP11-34P13.15 TMEM258 RPS29 TBX19 CIMAP1B NHERF2 ETAA1 SAT2 VAMP4 RGS16 ANKRA2 KLF15 SLC43A1 AC241377.1 VWA8 ZNF396 CTC-435M10.3 FCHSD2
TIFA CBY1 IFNAR2 CLSTN3 NTN5 HES4 TFEB LETMD1 SMIM19 RAB11FIP1 STARD10 ADAMTS4 NHS POLL ZC2HC1A KIAA0040 LGI4 GID4 ACAD11 MARK1 OBSCN PRRT2 SLC48A1 EDA MT-ATP8
CHMP1B SLC2A3 TMEM161A RPL41P2 FRAT1 LGR6 MT-ATP6 MTMR11 KCNE4 CPZ SCN1B SAT1 BTG2 FGD5 GADD45G SLITRK4 NR4A2 AKAP8L ADGRL1 MTARC2 PARP8 DYM MT-ND1 LINC02210 NDRG2
TLE2 JUNB MTRNR2L8 ABCA2 CD163 RAB24 ZNF581 PRR16 IFNGR1 BEST4 ZNF835 PSD2 TRPA1 LRCH1 ZCCHC7 STEAP4 ABCC6 POLM FAM193B WDR91 CAMLG L3MBTL4 RASSF4 CDH13 ASS1
SALL2 VASH1 SOD2 TMEM223 STX10 F11R CTD-2192J16.22 TNFAIP6 YPEL4 KLF6 ZFP36 ACKR3 GHR MARCHF9 CHKB MYC ZNF277 C20orf96 TMEM54 STN1 IER2 ACBD4 MICOS10-NBL1 ETV7 HDHD3
NOXA1 LRRC75B PLEKHA4 AL049829.1 OFD1 MOB3B RPL23AP42 GBP2 IL4I1 ZC3H6 SLC22A3 GUCY1B1 TRPS1 DISP1 TOB1 FZD3 CH17-472G23.4 DUSP1 MTCO1P12 CH507-42P11.8 TAMALIN PIGL LEPR ANGEL1 NPIPA5
MAPK8IP3 SPATA7 FMNL1 CCND2 NFKBIL1 LPAR6 ZNF524 ZFPM1 DDB2 CXCL2 CCDC102B DRAM2 G0S2 RBM43 PSMB8 TTC8 TDRP ANKRD16 MST1 ADSS1 PTCHD4 PKNOX2 SLC4A7 PCED1A EEPD1
USP27X TMCC2 CCNL1 IL6 C2orf81 DUSP6 PNRC1 IL15RA DLG3 ZNF506 C16orf86 CEBPD TMEM205 RPL39 PHF21A NBL1 GSTA4 IFIH1 COQ8A NLRP2 B3GNT7 FAM156B IL32 SLC44A3-AS1 ATRAID

Down-regulated or lower (250):
AC002310.11, AHSA1, ALDH4A1, ALG1, ANKRD52, AP003419.11, AP1G1, AQR, AREL1, ARHGAP23, ARL6IP1, ARMC6, ARPC5L, ASB6, ATP5MF-PTCD1, ATP6V1D, AXL, BAG3, BCOR, BNC1, BOP1, C12orf75, CACYBP, CAD, CAMK4,
CAP2, CBX5, CCN3, CCT2, CCT6A, CDC6, CEND1, CENPN, CEP15, CERKL, CFL2, CHML, CHMP4A, COA7, CORO1C, CORO7-PAM16, CRIM1, CTPS1, CTR9, DDX39A, DHFRP1, DHX9, DIAPH1, DIAPH3, DKK1,
DNAJC9, DOHH, DPH3, DSEL, DYNC1LI1, DYNLL1, EFHD2, EHD1, EIF4G1, ELOVL2, ENTPD6, ERF, EXTL3, FAM171B, FAM180A, FBXL18, FBXO5, FERRY3, FGF18, FHOD1, FJX1, FLNC, FOXC2, FOXD1, FRMD8,
FZD8, G3BP1, GLE1, GLI2, GLYR1, GMFB, GNB1L, GNL3L, GPATCH4, GPR85, GRWD1, GTF3C6, H2AC6, H2AZ1, HHIP, HMGN2, HNRNPA3, HNRNPM, HSP90AA1, HSPA4, HSPA5, HSPBP1, HSPH1, HYOU1, IER5L,
IGF2BP1, IGF2BP3, IKBKGP1, IL7R, ITGA4, ITGA6, KLHL21, KPNA2, KPNA4, KRAS, LARP4, LASP1, LDLR, LRFN4, LRRC8A, MANF, MARCHF4, MECOM, MET, METTL1, MGAT2, MIEF1, MSH4, NAA15, NAT10,
NCBP1, NCOA5, NIP7, NLGN1, NOC3L, NOL11, NOL6, NOP14, NOP2, NOP56, NOP58, NUP155, NUP214, ODC1, OXCT1, PACSIN2, PDCD11, PDCL3, PDE12, PFAS, PGP, PHF23, PHLDA2, PHLDB1, PIEZO1,
PIGM, PIGW, PIK3R3, PITPNB, PLCE1, PLD5, PLEKHB2, PLEKHG4, POLA1, POLR1A, POLR1G, POLR2A, POLR3B, POP1, PPIL1, PPP4R1, PRIM2, PRKDC, PRMT6, PRPS1, PSME3, PSPC1, PTPRB, PUDP, PUS1,
RBM28, RIMS1, RNF182, RP11-152F13.13, RP11-438J1.1, RRP1B, RRP36, RRP7A, SAE1, SCUBE3, SDF2L1, SEC23B, SEH1L, SELPLG, SF3B4, SFPQ, SIPA1L3, SLC25A44, SLC35B1, SLC5A2, SLC7A1, SLC9A8, SLIT2, SMC1A, SMURF2,
SPIN4, SPP1, SPTBN5, SRRT, SRSF1, SRSF3, SRSF6, SRSF7, ST6GALNAC3, STIP1, STK10, SURF6, TACC2, TAOK2, TENM3, TENT5B, TFIP11, THOP1, TIMM17A, TIMM8A, TNFRSF12A, TNS1, TPD52L2, TSSK5P, TTPAL,
TUBA1A, TUBB3, TUBB6, TXNDC11, UBASH3B, UBFD1, UBP1, UGDH, UHMK1, UHRF1, URB2, UTP20, VASN, VPS18, VTI1A, WDR1, WDR4, WDR77, XPO4, XYLT1, YWHAG, YWHAH, ZDHHC21, ZNF271P, ZW10

Gene set: Dedifferentiated Adipose-Derived Young Donors GSE141708 1
Study: GSE141708
